# A549 WHI-P154 1ΜM 24H

Organism: Homo sapiens
Source: Enrichr library Sciplex Drug Perturbation Signatures 2025
Set type: genes differentially expressed after treatment with a drug or compound
Resource: https://jaspar.elixir.no/

Up-regulated or higher (499):
SFMBT2 ATP5F1B MDH2 PHB2 AHNAK RTN3 LRP10 AP2A2 SUMF1 PRR11 ABI2 EPRS1 TLE1 ACTN4 CHD1 SBF2 GPR107 FADS2 CENPU PGAP1 CAMTA1 ILF3 GALNS SLC35F3 CAMK2D
UBE2E2 ZFP36L1 PBX1 ETFA RPS23 ALDH1A1 RPSA RSPO3 ATP2B1 NHS LOC112694756 MYO1E HNRNPR CNTNAP3 KCTD1 KLHL27 SF1 PHIP HSPD1 IGFBP3 KIF11 SPPL2A AGR2 PNPLA8 HACL2
ARHGAP21 SANBR SMYD3 CANX GPC6 MKI67 LRRK1 DENND1A OPA3 SND1 CNNM1 ITGA5 EP400 TAF4 EXOC4 TNRC6A DKC1 IGF2R RPL29 PRDM2 PDE4B WASF2 SARAF VCAN MYLK
FNBP4 PDIA6 TMBIM6 SMARCB1 CAAP1 POLR2L YME1L1 PHACTR4 ATAD5 THADA GNPDA1 SEMA3C GIT2 ASPM UIMC1 TFCP2 THOC2 ASPH ATP5MJ SEPTIN7 IGF1R SUZ12 SNRPB BRK1 ADAM17
CWC22 ASTN2 MTERF1 DSPP WDR72 MED27 PRMT1 CHD3 DLG1 CPSF2 MAGI2 NLN NECTIN2 EIF4G2 RPL15 LRSAM1 FLII ASH1L LRRC58 DENND5B CENPF LYST METTL2A ZFAND3 TUBA1B
RTTN RHOF FILIP1 ESCO2 FTL YWHAB UQCRC2 MORC4 ADGRG6 CUEDC1 PPP3CA DNAJC1 MBNL1 SLX4IP FTH1 SCD TUBGCP3 SPAG9 TUBB TRIM37 RPL21 MGME1 SRPK2 MED13 YTHDC2
LBR ITGB1 ABL2 SMURF1 DIAPH1 KRT8 VIM PHF14 ESF1 MCFD2 KNTC1 TLN1 DNAJC10 PRICKLE1 KIF5B CAVIN1 TFRC ACTG1 FOXJ3 UTP20 AKR1C2 NUMA1 DCAF7 ENO1 CORO1C
PRDX5 COL5A2 CHORDC1 RPS6 DRC4 IL18 AFG2A PLEC SCARB1 NDUFA9 CSNK1G3 RPL13A SFXN4 DHX33 RNF10 ASAP1 NAP1L4 CAMSAP2 AATF VGLL4 ZFP30 AKR1B10 SMARCAD1 CDK1 FERMT2
GALM SPTBN1 HSPA5 CCND1 NPRL3 PFN1 TBX18 RUSC2 PSMG2 MYOF STT3B SLC7A5 ACLY YWHAZ EZH2 TMSB10 SLC12A2 RPL27A SUGP2 RAD21 SAMD4B MED14 SACK1D XPO1 ACD
PPCDC LTBP1 LARS1 GNB1 MPRIP NAA15 BAZ1A MRTO4 INIP PHF6 ARL6IP5 ANKMY1 SET S100A6 NIN MTHFD1 TNFAIP8 DSTN CADM2 MYH9 ACTR3 URI1 PAPPA EIF3H SMC4
IQGAP1 TM4SF1 POLE TOP2A CRADD TPR NOP56 FLNA ABR RRBP1 TNPO3 PARN KIF18A PSMD14 TBC1D14 PTP4A2 PDCD11 THOC5 DMAC2 SIL1 RHOT1 MCM4 HACD3 AVEN RBM15
PSMD8 ZNF714 APPBP2 WWTR1 CLU MIS18BP1 ATAD2 NONO PDS5A NPM1 GTF2I ABCF1 DHX15 DDX1 IMMT PKP4 FXN RPS17 HIVEP1 GOLGA4 PTRH2 OSGIN2 KAT6A SLC19A1 GCLM
CLTC SFTPA2 ARL4C CD81 AP2M1 SZRD1 MED13L ELOVL6 HPCAL1 P4HB KRT7 PCOLCE2 DICER1 TMEM135 LASP1 CMIP ZC3H15 SERBP1 WDR43 KMT2A SCAF4 TJP1 NFATC2IP CDH2 RPL36A
ALDH3A1 CENPE CD151 MYSM1 TM7SF3 HGS CPAP CRYBG3 ETHE1 BRD4 SERINC1 FAF2 JUP GAPDH UBL4A LRRC59 RPL9 SNX6 FOSL1 DKK1 DOCK1 CFAP44 LDHA ALDH3A2 AKR1C3
LAMB1 KDELR1 PTEN RBFOX2 ARSL HADHA TPI1 CHD4 PTMA CNDP2 NIPSNAP2 MESD MCM6 CAV1 NDUFS8 APLP2 MGST1 ST6GAL2 VCP FASN MTCL2 USP33 MAD1L1 RPL35A HIP1
CEP350 RPL3 KIAA1549 ZMYM2 KRT18 RPLP1 PKN2 ELOVL5 TBC1D8 MIB1 JMJD1C MYO10 FANCD2 COPS6 CEP112 UBC OS9 TUBB4B SFT2D2 DHX9 EEF2 EVL AHNAK2 AP2B1 GFOD2
RAB34 KDM5A HSPH1 CACNA2D1 AURKA MUSK PKM ANKLE2 NRG1 LRRFIP2 PRPF40A ACO2 STAT3 TUT7 NHERF1 GFM2 PRC1 FGD6 MASTL COX6B1 ERCC1 HSPB1 POM121C KPNA2 GALNT14
SASS6 PRDM4 PCDH9 RPL39 NXN ZC3HAV1 SETD3 SFPQ TKT EIF1 AKIRIN1 PTGS2 PPP2R5A CALM1 TENT5A ITGA3 TXNL1 NUP214 PRRC2C CLPTM1 RPS5 ATP2C1 KPNB1 SLC3A2 ECT2
AKR1C1 SH3RF2 TFDP2 NSMCE2 SLC7A11 PACSIN2 CBX5 RPL32 INPP4A CYRIB LMAN2 S100A10 VOPP1 DIAPH2 ITM2B SEC11A XPO6 LSM14A TMEM132A CSDE1 KARS1 CNKSR3 IPO9 CHD6 CENPP
SLC35B1 VPS13B CCT3 KRT81 TSC22D1 UBTD2 UBB JAK1 TTC17 MAP1B DPP9 GGA2 EHD2 KIF24 HORMAD1 UBTF GPHN FUS HSP90AA1 HNRNPU SRP72 UBA2 SEPTIN11 ARL6IP1

Down-regulated or lower (500):
ABCC1 ABCC3 ABCC4 ABCG2 ABHD2 ACAP2 ACBD6 ADCY9 ADD2 ADNP ADRM1 AFF4 AFTPH AGO3 AHCYL2 AIFM2 AKAP10 AKAP12 AKT3 ANAPC5 ANKRD13C ANXA2 ANXA4 AP2A1 AP3D1
APBB2 APMAP APP ARFGEF2 ARHGAP26 ARHGAP32 ARHGAP35 ARHGAP42 ARHGAP5 ARHGEF3 ARID3A ARIH1 ARL15 ATAD2B ATP1B1 ATP2A2 ATP2B4 ATP6V1D ATXN1 ATXN3 AVL9 AVPI1 B4GALT5 BABAM2 BAIAP2L1
BAZ1B BCAS3 BCL11B BCL2L1 BCL2L13 BDP1 BEND7 BICC1 BIRC6 BLTP1 BLVRB BMPR2 BTAF1 BZW1 C5 CA12 CACNA1D CACNG8 CADM1 CALD1 CAMK2G CCDC57 CCT5 CDC42SE2 CELF1
CHD7 CHD9 CHKA CKAP4 CLASP1 CLINT1 CLIP2 CNNM2 CNTLN CNTN1 CNTNAP3B COBL COL4A3 COP1 COPA COX5A COX7C CP CPLANE1 CREBBP CRLF3 CRTC3 CSNK1A1 CST1 CSTPP1
CTNNB1 CTSD CUX1 CYB5B CYBA CYP24A1 DAPK1 DCBLD2 DDB2 DDTL DDX46 DIS3L2 DLGAP3 DNAJC3 DPY19L3 DUSP16 DUSP4 DYNC1H1 DYRK1A ECPAS EDN1 EEA1 EHBP1 EIF2AK2 EIF4G1
ELF2 ELL2 EMC10 ENOSF1 ENSA EPAS1 EPB41L1 EPHX1 EPS8 ERBIN ERC1 ERRFI1 ESYT2 EXOC2 EXOC6B EZR FAM107B FAM13A FAM168A FAM177A1 FAM222B FBXL17 FBXO11 FBXO42 FCGBP
FCHSD2 FHIT FLNB FLOT1 FN1 FOXK1 FOXK2 FRMD3 FSTL4 FTO FZR1 GALNT1 GBE1 GIGYF2 GLG1 GLYR1 GMDS GMNN GON4L GPATCH8 GPCPD1 GRAMD1B GRIN2D GSPT1 GSR
HEATR5A HEATR5B HECTD1 HECTD4 HELZ HERC4 HIF1A HM13 HNRNPC HSD17B11 HSPA9 HSPBP1 IDE IER3 IGF2BP3 IL13RA1 IL6ST INTS10 IST1 JDP2 KANK1 KANSL1 KANTR KCNT2 KDM3B
KDM6A KHDC4 KIAA0319 KIF16B KLF12 KMT2E KRCC1 KYNU LGR4 LIMD1 LIN28B LLGL2 LPGAT1 LPP LRBA LRMDA LRP6 LRPPRC LRRFIP1 LTAP1 MAML2 MAN2C1 MAP7 MAPK1 MAPK8IP3
MAST2 MDM2 MDN1 MECP2 MED15 MEIS3 METAP2 METTL15 MFGE8 MICU1 MISP MKLN1 MLLT10 MLLT3 MLXIP MPG MPHOSPH8 MPHOSPH9 MRPL13 MRPS27 MSL2 MTA3 MTMR12 MUC5AC MUC5B
MVP MYO1D MYO6 NBAS NBEAL1 NCOA2 NCOA6 NCOR2 NDUFA10 NEDD9 NEK9 NFAT5 NFE2L2 NFIA NGLY1 NINL NLK NPAS2 NPEPPS NQO1 NR4A2 NR5A2 NRP1 NSD2 NSMCE4A
NSUN6 NT5C2 NTRK3 NUFIP2 NUP62 NVL OPHN1 OSBPL10 OSBPL8 PACS1 PALLD PAN3 PARD3 PARD3B PATJ PCDHB16 PCGF5 PCNX2 PDE10A PDE3A PDE4D PDE7A PDE7B PDE8A PDLIM5
PFKFB3 PGRMC2 PHF3 PHKB PHLPP1 PIAS1 PICALM PILRA PIR PKN1 PLA2G4A PLCB1 PLD3 PLEKHA5 PLEKHA7 PLEKHG2 PLEKHM1 PLPP1 POGZ PON2 PPARG PPIB PPP1CB PPP1R13B PPP1R21
PPP2R5E PPP6R2 PPP6R3 PRAG1 PRKAA1 PRKCA PRKCE PRKRA PROC PRPF40B PRPSAP2 PSIP1 PSMF1 PTGR1 PTPRK PTPRM QSER1 RAB10 RAB1A RAB3GAP2 RAD51B RALY RAPH1 RARRES1 RBM6
RBPMS RDX RFX3 RICTOR RIOK3 RNASE12 RNF145 RNF34 RNF38 RNF43 ROCK2 RPAP2 RPH3AL RPL10A RPL35 RPL37 RPL4 RPS10 RPS19 RREB1 RSF1 SASH1 SCAF11 SCAF8 SCMH1
SEC16A SEC23A SEPTIN9 SERINC5 SERPINE1 SFXN5 SH3D19 SH3PXD2A SH3RF1 SHANK2 SHLD2 SHTN1 SIPA1L3 SLC16A4 SLC23A1 SLC25A13 SLC25A2 SLC29A4 SLC2A13 SLC2A6 SLC38A2 SLC39A11 SLK SLPI SMAD2
SMCHD1 SMOC1 SNRPD2 SP3 SPATS2 SQSTM1 SRPK1 SRSF4 SSH2 SSR1 ST3GAL2 ST3GAL3 STIM1 STK38 SUCLG2 SUMF2 SUSD1 SVIL SYNJ2 SYT17 TBK1 TBL1X TCF12 TENM3 TENT2
TFPI TGFB1 TGOLN2 THRAP3 THRB THSD4 TLE5 TLK1 TMC5 TMCC1 TMED3 TMEM117 TMEM131 TMOD3 TMTC2 TNFSF15 TNPO1 TNRC18 TNS3 TOR1AIP2 TP63 TPM4 TRA2A TRAK1 TRERF1
TRIO TRPM7 TTC1 TTC19 TUT4 TXNDC12 TXNRD1 UBAP2 UBE2D2 UBE2D3 UBE2K UBE2O UGDH UNK USP32 USP34 USP48 USP8 VCL VPS54 VTI1A WAC WASHC4 WDFY2 WDFY3
WDR44 WIPF1 WIPI1 WSB1 WWC1 WWC3 WWOX XPO7 YAP1 YIPF4 YLPM1 YWHAE ZBTB1 ZBTB20 ZC3HC1 ZCCHC7 ZFYVE9 ZKSCAN1 ZNF280D ZNF398 ZNF518A ZNF638 ZNF766 ZSWIM5 ZZZ3
